Gene list: CDK8_knockdown_147_GSE32108
Species: Homo sapiens
Database: Harmonizome dataset GEO Signatures of Differentially Expressed Genes for Kinase Perturbations
Study: GSE32108
Link: http://www.ncbi.nlm.nih.gov/geo/query/acc.cgi?acc=GSE32108
Set type: kinase perturbation
Association: gene-kinase associations by differential expression of gene following perturbation of kinase
Measurement: gene expression by microarray

Increased expression (300):
MCM10, BMP2, DBT, TSLP, TSC22D2, SATB2, C19orf25, ANGEL2, FBXO5, ZNF718, SLC11A2, AGAP2, EDEM3, MDM2, EXOC5, BAGE, PAPOLA, TTC41P, ZNF107, ZNF273, LAMA2, HIPK3, EIF2S2, TGOLN2, ROCK1,
MRPS6, MAPK8, NLGN4Y, TFDP2, ELF2, TIMM9, TTC5, ZNF711, ERICH4, DLX6, INTS14, NFE2L1, MRPL42, ZNF846, NAMPT, MECP2, POLG, SCARB1, LOC152274, RC3H2, TLR6, SLMAP, RAD1, ABLIM1, DTD1,
PHKA1, FANCC, GRM1, C1D, EFTUD2, TCF12, ADGRL4, TMEM234, TRBC2, EPDR1, CDH19, MEIS2, ZNF701, KRTAP3-2, CRACD, RAB14, ATP6V1C1, LPGAT1, CADM1, MIOX, VPS4A, MAF, BICD1, ZNF440, SNX3,
FOXD4, ZC3H13, MMACHC, MESD, LPAR6, TMEM161B, BBX, MICA, HSD3B2, AVL9, BNIP1, ZNF44, ABCB10, SEC24B, TCP11L1, SELENOI, NEDD4, CRIM1, FHIP2A, POLH, MRPL47, SLC30A6, EEF2, HBD, PRDM10,
IREB2, PSMD6, PRLR, CAPRIN1, RBM12, LONRF1, PARD3, UPB1, NBEAP1, PRKCA, METTL6, SEPTIN11, UQCC3, HS6ST2, WNK3, CENPN, PYROXD1, JAK2, ZNF680, METTL16, EIF2AK2, SYNE1, GYPE, DCTN4, REST,
DCPH1, HOXA4, HEMK2, IARS1, SHOC2, JPH2, BAZ2A, METTL25, MANEA, PFN1, LINC03122, KDM6A, RNF152, GPANK1, DENND10, NUDT16, LINC01148, ATP5F1B, ZMYND11, SRXN1, PAK2, ACOT13, RRAGD, KIAA0319, NPC1,
TBP, FBXL3, MTMR2, CDYL, TMEM260, IL27RA, GTF3C3, ADRA2B, FAM76B, BCL2, LOC100128416, MYOM2, TAF1B, PAFAH1B2, NRBP1, FOXG1, PIK3CG, AKR1B10, SLC7A6OS, LOC100129617, TTL, PMP22, MYL12A, ELMOD2, GPR155,
PALMD, RPL35, FGF9, FRRS1, ZNF667, ME1, GVINP1, CEACAM8, TNPO3, LGI2, GORASP1, TUBG1, CACNA2D2, OSMR, TMEM45B, FAM135A, WWC2, RPL39, NUP37, GPATCH2, TRAP1, ROCK2, IKZF5, KPNA3, CDHR1,
JKAMP, LINC01111, DENND1B, THOC7, RPS2, NRP1, LINC01289, EPIST, SCYL2, ZSCAN26, PCBD1, STAM, MMAA, CFL1, OSBPL8, TCEANC2, FBXL13, ALPK1, LOC338694, CDKL1, LOC101929690, EMC1, LINC00667, SLC35B4, FCAMR,
ARHGEF9, BCAP29, WDR45B, HPGD, MON2, MAPK8IP1, NKPD1, XPOT, FUT8, TDP2, SOS1, MRPL35, CCDC85B, SHCBP1, WAC, ANKRD46, SNAPIN, SNHG29, CENPBD1P, RANBP10, LRRC58, BTBD1, S100A11, CAPZA2, ANXA1,
ECPAS, PGM5, ST20, SUCO, CMC2, UBC, OAZ1, VAMP3, ABCB5, ZNF48, THEM5, HIKESHI, LIAT1, SHC1, RER1, TMSB15B, SLC30A1, ADAMTS20, DYNC1I2, POTED, GEMIN2, UBE2J1, NPLOC4, KLHDC10, GAPDH,
KCNT2, LRMDA, RPS3, DPPA4, TMED5, ACOT6, SPDL1, PTPN1, AZI2, TDRD3, ZBTB10, RNF4, EIF4G2, RBMS3, TMEM51-AS1, PIGG, RBM15, LOC339975, NUB1, USP15, KRT10, TAAR8, CYP3A43, PDE3B, SLC25A53

Decreased expression (300):
CENPV, SDR42E1, CD163, LOC284661, HS3ST4, IL17RD, GMIP, PPIP5K1, IER5L, KCNIP3, CNTNAP2, INO80E, AP4E1, LOC100506813, DIO3, TDRD12, PCARE, RPS6KC1, IQCN, CHCHD10, TMC5, SGK3, ADGRL1, CPEB2, CD244,
RBPMS2, VPS16, AJAP1, KRT83, HSPBP1, CLCF1, ASCL1, CLDN18, TINCR, PLPPR1, TNK2, RBM47, ARHGEF12, SYNM, MMP11, CHST1, LOC100287704, CASC22, MUC20, MAPK8IP3, NPRL3, PRKAR1B, GRAMD2A, GUSBP1, FLJ31356,
ZMAT2, SLC45A1, ITGA8, KSR1, TTC38, FABP3, RAD21L1, HS3ST6, DEFB119, PHLDB1, STRN4, PRKCZ, SLC39A5, DBNL, HPS4, IGFBP5, NR2F1, ALDH16A1, ARMH1, FCHSD1, APEH, FLJ25758, FYB1, PTOV1, LOC440896,
NFIX, STK11, PRKCG, LRRD1, NFKBIL1, PPP2R5B, TTLL5, DIO3OS, ADAMDEC1, MCF2, TRHR, NLRP14, IFNA8, LILRA5, AARSD1, FLT4, GGTLC1, ACHE, EHMT2, CC2D1A, SOAT1, METRN, SLC9B1, MIR9-2HG, SYTL1,
ICA1, ARRB1, CYP51A1-AS1, H1-5, C2orf72, UGT2B15, SULT1C2, ENDOU, ZNF582-DT, NUBP1, MGAT5B, EXOC7, VASH1, DRD1, OSBPL7, ABCB11, EDN3, SRD5A1, C8orf74, ACVR1C, RELL2, ESRRB, PTPRG, BCAM, DPP3,
NOL4, LOC286190, LOC388210, ZNF704, AP1B1, CLEC2L, DAZAP1, USP11, CSN1S2AP, SBK1, DNAAF3, CHD5, LSAMP, TTLL9, LINC00606, STIM1, NDST3, NOXA1, CP, SLC9A2, ATP5IF1, CLIC6, LTB, CGNL1, TFR2,
RBM3, SAYSD1, CLK2, PTMA, SMARCC1, LOC286083, GARIN1B, TTN, CAPN1, PTPRA, ATP1B3, SLC25A39, HPR, CTSL, RASSF6, RNF123, CDH4, IL13, PROX1, JARID2, ISYNA1, H2BW2, CDC20B, EIF2AK3, RHOT2,
TIMP3, ZBTB17, PTPN5, FAM149A, FAM107A, OVCH1-AS1, SSBP4, TNFRSF10C, SLC26A7, TRO, SLC25A47, PLIN5, TRPM8, RXRA, CMKLR1, TSC22D4, KCNB1, SHC3, RHAG, CD72, SH3GLB2, PDGFC, CAPN13, TBCD, RNF214,
RNF10, LOC101929517, MYPOP, LOC100286922, VWA1, ZNF674, DTNB, SLC26A3, SPN, ZDHHC24, LINC00582, TCF3, ARHGAP24, SAXO2, PALM3, CERCAM, CLBA1, SYT1, DGCR5, KLB, N4BP2L1, FRZB, DCAF5, UQCC2, SUSD3,
CLEC14A, C2CD4B, HGC6.3, CPT1C, LTA, IL36A, CFAP161, EHD3, SHISA3, XKR4, C2CD4A, SULT2A1, BAP1, NKAIN1, PRKAG3, MRPL2, TCF7, MAP4K1, CD200, SCAP, CLEC7A, ADAM32, PRUNE2, NCALD, ZNF503-AS1,
GPR153, MYH14, CENPI, AP1S1, CHMP1A, IGLV4-3, NYX, LOC100506538, ARPIN, LPCAT4, TSC2, FGF13, STX10, SLAMF1, ALAD, FBXO24, MTERF2, SIX5, LINC00265, SMURF1, CLPS, DNM1P35, INTS1, THRB, MAGEA11,
HDGFL2, SPDEF, PLAC1, FKBP8, NPBWR1, CASR, AGFG2, SATB1, ILDR1, PTP4A3, PLCXD3, IKZF1, WDR18, PNOC, TP53I11, KCNQ1OT1, P2RX6, FAM81A, CFAP410, GUCA1A, SLC44A4, PAK6, DHCR24, ELN, DRD3
